# Bbs causing known genes, PMC5816783 (Table1)

Organism: Homo sapiens
Source: Enrichr library Table Mining of CRISPR Studies
Set type: hits from tables of published CRISPR screens

Genes (20):
- ARL6 (ARF like GTPase 6)
- BBIP1 (BBSome interacting protein 1)
- BBS1 (Bardet-Biedl syndrome 1)
- BBS10 (Bardet-Biedl syndrome 10)
- BBS12 (Bardet-Biedl syndrome 12)
- BBS2 (Bardet-Biedl syndrome 2)
- BBS4 (Bardet-Biedl syndrome 4)
- BBS5 (Bardet-Biedl syndrome 5)
- BBS7 (Bardet-Biedl syndrome 7)
- BBS9 (Bardet-Biedl syndrome 9)
- CEP290 (centrosomal protein 290)
- CFAP418 (cilia and flagella associated protein 418)
- IFT172 (intraflagellar transport 172)
- IFT27 (intraflagellar transport 27)
- LZTFL1 (leucine zipper transcription factor like 1)
- MKKS (MKKS centrosomal shuttling protein)
- MKS1 (MKS transition zone complex subunit 1)
- TRIM32 (tripartite motif containing 32)
- TTC8 (tetratricopeptide repeat domain 8)
- WDPCP (WD repeat containing planar cell polarity effector)

Study: PMC5816783
